Set: CPC006 MDST8 6H-salermide-120.0
Species: Homo sapiens
Database: Enrichr library LINCS L1000 Chem Pert
Set type: genes differentially expressed after treatment with a drug or compound
Resource: https://clue.io/

Up-regulated or higher (106):
- AP1M2 (adaptor related protein complex 1 subunit mu 2)
- HERC6 (HECT and RLD domain containing E3 ubiquitin protein ligase family member 6)
- CD33 (CD33 molecule)
- FERRY3 (FERRY endosomal RAB5 effector complex subunit 3)
- ATXN10 (ataxin 10)
- BACE1 (beta-secretase 1)
- DLEC1 (DLEC1 cilia and flagella associated protein)
- EMC7 (ER membrane protein complex subunit 7)
- BTF3P11 (basic transcription factor 3 pseudogene 11)
- HSD17B11 (hydroxysteroid 17-beta dehydrogenase 11)
- HIGD2A (HIG1 hypoxia inducible domain family member 2A)
- ADRA1A (adrenoceptor alpha 1A)
- CDC14B (cell division cycle 14B)
- RNGTT (RNA guanylyltransferase and 5'-phosphatase)
- PRP4K (pre-mRNA processing factor kinase PRP4K)
- JPT2 (Jupiter microtubule associated homolog 2)
- SDHB (succinate dehydrogenase complex iron sulfur subunit B)
- CCL25 (C-C motif chemokine ligand 25)
- CHMP4A (charged multivesicular body protein 4A)
- CHKB (choline kinase beta)
- ING1 (inhibitor of growth family member 1)
- EIF2S2 (eukaryotic translation initiation factor 2 subunit beta)
- CGREF1 (cell growth regulator with EF-hand domain 1)
- CARMIL1 (capping protein regulator and myosin 1 linker 1)
- NOS3 (nitric oxide synthase 3)
- GREM2 (gremlin 2, DAN family BMP antagonist)
- AQP4 (aquaporin 4)
- GZMK (granzyme K)
- PAX4 (paired box 4)
- UNC93B1 (unc-93B1 regulator of TLR signaling)
- ASPN (asporin)
- ADH5 (alcohol dehydrogenase 5 (class III), chi polypeptide)
- HIGD1B (HIG1 hypoxia inducible domain family member 1B)
- ASRGL1 (asparaginase and isoaspartyl peptidase 1)
- EHD1 (EH domain containing 1)
- AP3D1 (adaptor related protein complex 3 subunit delta 1)
- FAM13B (family with sequence similarity 13 member B)
- ADCY2 (adenylate cyclase 2)
- CIB2 (calcium and integrin binding family member 2)
- NOP14-AS1 (NOP14 antisense RNA 1)
- CAT (catalase)
- HNF4G (hepatocyte nuclear factor 4 gamma)
- BBX (BBX high mobility group box domain containing)
- ADD3 (adducin 3)
- CDADC1 (cytidine and dCMP deaminase domain containing 1)
- FBXL12 (F-box and leucine rich repeat protein 12)
- CD6 (CD6 molecule)
- ATP2C1 (ATPase secretory pathway Ca2+ transporting 1)
- MROH9 (maestro heat like repeat family member 9)
- RSU1 (Ras suppressor protein 1)
- ZNF862 (zinc finger protein 862)
- KIRREL1 (kirre like nephrin family adhesion molecule 1)
- CPSF7 (cleavage and polyadenylation specific factor 7)
- AOPEP (aminopeptidase O (putative))
- UBQLN2 (ubiquilin 2)
- CACNG4 (calcium voltage-gated channel auxiliary subunit gamma 4)
- CCND1 (cyclin D1)
- PKP3 (plakophilin 3)
- CCDC25 (coiled-coil domain containing 25)
- HAS1 (hyaluronan synthase 1)
- ACSBG1 (acyl-CoA synthetase bubblegum family member 1)
- CXCL13 (C-X-C motif chemokine ligand 13)
- CTRB2 (chymotrypsinogen B2)
- DHRS7 (dehydrogenase/reductase 7)
- ESR1 (estrogen receptor 1)
- PRL (prolactin)
- C5 (complement C5)
- MNAT1 (MNAT1 component of CDK activating kinase)
- CHMP1B (charged multivesicular body protein 1B)
- ALG12 (ALG12 alpha-1,6-mannosyltransferase)
- MVB12B (multivesicular body subunit 12B)
- CDH3 (cadherin 3)
- ATP5F1D (ATP synthase F1 subunit delta)
- ZNF83 (zinc finger protein 83)
- ADRA2A (adrenoceptor alpha 2A)
- CLDN7 (claudin 7)
- ITIH3 (inter-alpha-trypsin inhibitor heavy chain 3)
- ADRA2B (adrenoceptor alpha 2B)
- DBH (dopamine beta-hydroxylase)
- DNAJC9 (DnaJ heat shock protein family (Hsp40) member C9)
- DERA (deoxyribose-phosphate aldolase)
- CPD (carboxypeptidase D)
- AQP1 (aquaporin 1 (Colton blood group))
- CEP76 (centrosomal protein 76)
- DCTD (dCMP deaminase)
- PLCE1 (phospholipase C epsilon 1)
- ARID5B (AT-rich interaction domain 5B)
- GAPDH (glyceraldehyde-3-phosphate dehydrogenase)
- BCL7A (BAF chromatin remodeling complex subunit BCL7A)
- SEC22B (SEC22 homolog B, vesicle trafficking protein)
- ZNF821 (zinc finger protein 821)
- NOTCH1 (notch receptor 1)
- ATP1A1 (ATPase Na+/K+ transporting subunit alpha 1)
- GYS1 (glycogen synthase 1)
- FOXRED2 (FAD dependent oxidoreductase domain containing 2)
- HCRT (hypocretin neuropeptide precursor)
- REX1BD (required for excision 1-B domain containing)
- ATP11A (ATPase phospholipid transporting 11A)
- RAB11B (RAB11B, member RAS oncogene family)
- PTK2B (protein tyrosine kinase 2 beta)
- ADIPOR1 (adiponectin receptor 1)
- RRP1B (ribosomal RNA processing 1B)
- CDC45 (cell division cycle 45)
- RBM15B (RNA binding motif protein 15B)
- COL1A1 (collagen type I alpha 1 chain)
- DPT (dermatopontin)

Down-regulated or lower (70):
- ABCG1 (ATP binding cassette subfamily G member 1)
- ACAA1 (acetyl-CoA acyltransferase 1)
- AHCYL2 (adenosylhomocysteinase like 2)
- ALX4 (ALX homeobox 4)
- ANO10 (anoctamin 10)
- ASGR1 (asialoglycoprotein receptor 1)
- ATP2A3 (ATPase sarcoplasmic/endoplasmic reticulum Ca2+ transporting 3)
- ATXN7L1 (ataxin 7 like 1)
- AVEN (apoptosis and caspase activation inhibitor)
- BABAM2 (BRISC and BRCA1 A complex member 2)
- BCL6 (BCL6 transcription repressor)
- C2 (complement C2)
- CAPN10 (calpain 10)
- CAPNS1 (calpain small subunit 1)
- CAPRIN1 (cell cycle associated protein 1)
- CCND3 (cyclin D3)
- CDC27 (cell division cycle 27)
- CENPC (centromere protein C)
- CEP104 (centrosomal protein 104)
- CHL1 (cell adhesion molecule L1 like)
- CLSTN1 (calsyntenin 1)
- CNOT3 (CCR4-NOT transcription complex subunit 3)
- CNOT8 (CCR4-NOT transcription complex subunit 8)
- COPE (coat protein complex I subunit epsilon)
- COPS8 (COP9 signalosome subunit 8)
- CRB1 (crumbs cell polarity complex component 1)
- CRYZ (crystallin zeta)
- CSH1 (chorionic somatomammotropin hormone 1)
- CXCR5 (C-X-C motif chemokine receptor 5)
- DYNLL1 (dynein light chain LC8-type 1)
- EED (embryonic ectoderm development)
- EID1 (EP300 interacting inhibitor of differentiation 1)
- ERLIN1 (ER lipid raft associated 1)
- FOLH1 (folate hydrolase 1)
- FUT6 (fucosyltransferase 6)
- GMNN (geminin DNA replication inhibitor)
- GNAT1 (G protein subunit alpha transducin 1)
- GPX7 (glutathione peroxidase 7)
- HTR3A (5-hydroxytryptamine receptor 3A)
- IFI44L (interferon induced protein 44 like)
- IGFBP1 (insulin like growth factor binding protein 1)
- IGFBP2 (insulin like growth factor binding protein 2)
- IL6ST (interleukin 6 cytokine family signal transducer)
- KCNK5 (potassium two pore domain channel subfamily K member 5)
- L1CAM (L1 cell adhesion molecule)
- LOC100508797
- LPCAT4 (lysophosphatidylcholine acyltransferase 4)
- LPGAT1 (lysophosphatidylglycerol acyltransferase 1)
- MAPKBP1 (mitogen-activated protein kinase binding protein 1)
- METRN (meteorin, glial cell differentiation regulator)
- NALF2 (NALCN channel auxiliary factor 2)
- NRG1 (neuregulin 1)
- NRIP3 (nuclear receptor interacting protein 3)
- PDE4DIP (phosphodiesterase 4D interacting protein)
- PHC1 (polyhomeotic homolog 1)
- PYY (peptide YY)
- RPAP1 (RNA polymerase II associated protein 1)
- SNHG20 (small nucleolar RNA host gene 20)
- SNX6 (sorting nexin 6)
- TEAD3 (TEA domain transcription factor 3)
- TMEM258 (transmembrane protein 258)
- TRPM3 (transient receptor potential cation channel subfamily M member 3)
- TUBB6 (tubulin beta 6 class V)
- XBP1 (X-box binding protein 1)
- ZNF783 (zinc finger protein 783)
- ZNF787 (zinc finger protein 787)
- ZNHIT2 (zinc finger HIT-type containing 2)
- ZNHIT3 (zinc finger HIT-type containing 3)
- ZNHIT6 (zinc finger HIT-type containing 6)
- ZSCAN12 (zinc finger and SCAN domain containing 12)
